Gene set: LJP005 MCF10A 24H-mitoxantrone-3.33
Species: Homo sapiens
Database: Enrichr library LINCS L1000 Chem Pert
Set type: genes differentially expressed after treatment with a drug or compound
Resource: https://clue.io/

Up-regulated or higher (100):
- GSN (gelsolin)
- FEZ1 (fasciculation and elongation protein zeta 1)
- CTSB (cathepsin B)
- TCIM (transcriptional and immune response regulator)
- ZMAT3 (zinc finger matrin-type 3)
- PTN (pleiotrophin)
- H2BC12 (H2B clustered histone 12)
- JAG1 (jagged canonical Notch ligand 1)
- DDB2 (damage specific DNA binding protein 2)
- DKK3 (dickkopf Wnt signaling pathway inhibitor 3)
- SLC14A1 (solute carrier family 14 member 1 (Kidd blood group))
- DACH1 (dachshund family transcription factor 1)
- SESN1 (sestrin 1)
- SPATA20 (spermatogenesis associated 20)
- IFI27 (interferon alpha inducible protein 27)
- GOLGA8B (golgin A8 family member B)
- TP53TG1 (TP53 target 1)
- HLA-B (major histocompatibility complex, class I, B)
- RBKS (ribokinase)
- ZNF91 (zinc finger protein 91)
- LTBP1 (latent transforming growth factor beta binding protein 1)
- SLC67A1 (solute carrier family 67 member 1)
- FN1 (fibronectin 1)
- PERP (p53 apoptosis effector related to PMP22)
- HSPB8 (heat shock protein family B (small) member 8)
- ISG15 (ISG15 ubiquitin like modifier)
- ACTA2 (actin alpha 2, smooth muscle)
- GUSBP3 (GUSB pseudogene 3)
- MAF (MAF bZIP transcription factor)
- DNAJB2 (DnaJ heat shock protein family (Hsp40) member B2)
- EFNA1 (ephrin A1)
- IFI6 (interferon alpha inducible protein 6)
- IGFBP7 (insulin like growth factor binding protein 7)
- STOM (stomatin)
- PI3 (peptidase inhibitor 3)
- NRIP1 (nuclear receptor interacting protein 1)
- P4HTM (prolyl 4-hydroxylase, transmembrane)
- CCNG2 (cyclin G2)
- SCGB1A1 (secretoglobin family 1A member 1)
- KLF4 (KLF transcription factor 4)
- BDKRB2 (bradykinin receptor B2)
- F13A1 (coagulation factor XIII A chain)
- RB1CC1 (RB1 inducible coiled-coil 1)
- ABCC3 (ATP binding cassette subfamily C member 3)
- RARRES1 (retinoic acid receptor responder 1)
- WDR45 (WD repeat domain 45)
- NR1D2 (nuclear receptor subfamily 1 group D member 2)
- GAS6 (growth arrest specific 6)
- LOC100272216
- STAT1 (signal transducer and activator of transcription 1)
- NR3C1 (nuclear receptor subfamily 3 group C member 1)
- FDXR (ferredoxin reductase)
- KRT14 (keratin 14)
- SFN (stratifin)
- PIK3IP1 (phosphoinositide-3-kinase interacting protein 1)
- SPOCK1 (SPARC (osteonectin), cwcv and kazal like domains proteoglycan 1)
- MUC1 (mucin 1, cell surface associated)
- MME (membrane metalloendopeptidase)
- FOLR1 (folate receptor alpha)
- AREG (amphiregulin)
- ANKRD36B (ankyrin repeat domain 36B)
- TP53I3 (tumor protein p53 inducible protein 3)
- YPEL5 (yippee like 5)
- PRAF2 (PRA1 domain family member 2)
- SLCO3A1 (solute carrier organic anion transporter family member 3A1)
- BHLHE41 (basic helix-loop-helix family member e41)
- KRT19 (keratin 19)
- TRIM29 (tripartite motif containing 29)
- SOX9 (SRY-box transcription factor 9)
- EPS8L2 (EPS8 signaling adaptor L2)
- LMO3 (LIM domain only 3)
- SLC1A1 (solute carrier family 1 member 1)
- CFLAR (CASP8 and FADD like apoptosis regulator)
- CD9 (CD9 molecule)
- CEACAM5 (CEA cell adhesion molecule 5)
- ABHD4 (abhydrolase domain containing 4, N-acyl phospholipase B)
- RPS27L (ribosomal protein S27 like)
- TBX3 (T-box transcription factor 3)
- ATF3 (activating transcription factor 3)
- H1-2 (H1.2 linker histone, cluster member)
- GDF15 (growth differentiation factor 15)
- GOLGA8A (golgin A8 family member A)
- GJA1 (gap junction protein alpha 1)
- SULF1 (sulfatase 1)
- H2AC6 (H2A clustered histone 6)
- S100A4 (S100 calcium binding protein A4)
- H2BC5 (H2B clustered histone 5)
- BIK (BCL2 interacting killer)
- PHLDA3 (pleckstrin homology like domain family A member 3)
- IRF9 (interferon regulatory factor 9)
- BTG2 (BTG anti-proliferation factor 2)
- EPHA3 (EPH receptor A3)
- IL1B (interleukin 1 beta)
- SAT1 (spermidine/spermine N1-acetyltransferase 1)
- CDKN1A (cyclin dependent kinase inhibitor 1A)
- TRIM22 (tripartite motif containing 22)
- SLC12A2 (solute carrier family 12 member 2)
- IDS (iduronate 2-sulfatase)
- IFITM1 (interferon induced transmembrane protein 1)
- DSP (desmoplakin)

Down-regulated or lower (115):
- TRIP13 (thyroid hormone receptor interactor 13)
- KIF4A (kinesin family member 4A)
- PSAT1 (phosphoserine aminotransferase 1)
- ZWINT (ZW10 interacting kinetochore protein)
- LMNB1 (lamin B1)
- RFC3 (replication factor C subunit 3)
- TOP2A (DNA topoisomerase II alpha)
- TYMS (thymidylate synthetase)
- LBR (lamin B receptor)
- DLGAP5 (DLG associated protein 5)
- BIRC5 (baculoviral IAP repeat containing 5)
- CEP55 (centrosomal protein 55)
- MCAM (melanoma cell adhesion molecule)
- CDC20 (cell division cycle 20)
- KIF14 (kinesin family member 14)
- TPX2 (TPX2 microtubule nucleation factor)
- MAMLD1 (mastermind like domain containing 1)
- TACC3 (transforming acidic coiled-coil containing protein 3)
- GTSE1 (G2 and S-phase expressed 1)
- DBF4 (DBF4-CDC7 kinase regulatory subunit)
- HOXC6 (homeobox C6)
- EZH2 (enhancer of zeste 2 polycomb repressive complex 2 subunit)
- SPON1 (spondin 1)
- MAD2L1 (mitotic arrest deficient 2 like 1)
- TUBB (tubulin beta class I)
- PAICS (phosphoribosylaminoimidazole carboxylase and phosphoribosylaminoimidazolesuccinocarboxamide synthase)
- ELAVL1 (ELAV like RNA binding protein 1)
- CCNF (cyclin F)
- TTK (TTK protein kinase)
- UBE2S (ubiquitin conjugating enzyme E2 S)
- ANP32B (acidic nuclear phosphoprotein 32 family member B)
- FOXM1 (forkhead box M1)
- PCBD1 (pterin-4 alpha-carbinolamine dehydratase 1)
- CDK1 (cyclin dependent kinase 1)
- LMNB2 (lamin B2)
- MCM10 (minichromosome maintenance 10 replication initiation factor)
- CDC25A (cell division cycle 25A)
- HAT1 (histone acetyltransferase 1)
- TMPO (thymopoietin)
- MCM3 (minichromosome maintenance complex component 3)
- SLC29A1 (solute carrier family 29 member 1 (Augustine blood group))
- KIF18B (kinesin family member 18B)
- PBK (PDZ binding kinase)
- RACGAP1 (Rac GTPase activating protein 1)
- POLE2 (DNA polymerase epsilon 2, accessory subunit)
- PLK1 (polo like kinase 1)
- SPC25 (SPC25 component of NDC80 kinetochore complex)
- CDKN3 (cyclin dependent kinase inhibitor 3)
- CENPN (centromere protein N)
- RRM2 (ribonucleotide reductase regulatory subunit M2)
- SKP2 (S-phase kinase associated protein 2)
- MCM4 (minichromosome maintenance complex component 4)
- CENPA (centromere protein A)
- KIF11 (kinesin family member 11)
- CCNB2 (cyclin B2)
- NPM3 (nucleophosmin/nucleoplasmin 3)
- RHOV (ras homolog family member V)
- PSPH (phosphoserine phosphatase)
- ANP32E (acidic nuclear phosphoprotein 32 family member E)
- CDCA3 (cell division cycle associated 3)
- HMMR (hyaluronan mediated motility receptor)
- PIMREG (PICALM interacting mitotic regulator)
- BLMH (bleomycin hydrolase)
- ACSL1 (acyl-CoA synthetase long chain family member 1)
- MELK (maternal embryonic leucine zipper kinase)
- PRC1 (protein regulator of cytokinesis 1)
- SFRP1 (secreted frizzled related protein 1)
- CENPF (centromere protein F)
- EIF4EBP1 (eukaryotic translation initiation factor 4E binding protein 1)
- VRK1 (VRK serine/threonine kinase 1)
- CSE1L (chromosome segregation 1 like)
- HMGB2 (high mobility group box 2)
- AURKA (aurora kinase A)
- EMX2 (empty spiracles homeobox 2)
- GAL (galanin and GMAP prepropeptide)
- GINS2 (GINS complex subunit 2)
- RANBP1 (RAN binding protein 1)
- FEN1 (flap structure-specific endonuclease 1)
- PHGDH (phosphoglycerate dehydrogenase)
- CHEK2 (checkpoint kinase 2)
- TMEM97 (transmembrane protein 97)
- GCH1 (GTP cyclohydrolase 1)
- CDK4 (cyclin dependent kinase 4)
- RFC2 (replication factor C subunit 2)
- PDZRN3 (PDZ domain containing ring finger 3)
- SHCBP1 (SHC binding and spindle associated 1)
- KIF20A (kinesin family member 20A)
- MYBL2 (MYB proto-oncogene like 2)
- CKS1B (CDC28 protein kinase regulatory subunit 1B)
- TK1 (thymidine kinase 1)
- NCAPG2 (non-SMC condensin II complex subunit G2)
- DEPDC1 (DEP domain containing 1)
- SPDL1 (spindle apparatus coiled-coil protein 1)
- BUB1 (BUB1 mitotic checkpoint serine/threonine kinase)
- LTF (lactotransferrin)
- UBE2C (ubiquitin conjugating enzyme E2 C)
- DTL (denticleless E3 ubiquitin protein ligase adapter)
- ABCC4 (ATP binding cassette subfamily C member 4 (PEL blood group))
- CDC6 (cell division cycle 6)
- GINS1 (GINS complex subunit 1)
- FXYD2 (FXYD domain containing ion transport regulator 2)
- PCLAF (PCNA clamp associated factor)
- ATAD2 (ATPase family AAA domain containing 2)
- CDCA4 (cell division cycle associated 4)
- COTL1 (coactosin like F-actin binding protein 1)
- CRTAP (cartilage associated protein)
- NCAPG (non-SMC condensin I complex subunit G)
- KPNA2 (karyopherin subunit alpha 2)
- NEK2 (NIMA related kinase 2)
- RRM1 (ribonucleotide reductase catalytic subunit M1)
- MKI67 (marker of proliferation Ki-67)
- CENPU (centromere protein U)
- DNAJC9 (DnaJ heat shock protein family (Hsp40) member C9)
- CCNA2 (cyclin A2)
- ASPM (assembly factor for spindle microtubules)
